Gene list: MIR34_OE_GDS2755_645_human_HCT116 cells
Species: Homo sapiens
Database: Harmonizome dataset GEO Signatures of Differentially Expressed Genes for Gene Perturbations
Study: GDS2755
Link: http://www.ncbi.nlm.nih.gov/geo/query/acc.cgi?acc=GDS2755
Set type: gene perturbation
Association: gene-gene associations by differential expression of gene A following perturbation of gene B
Measurement: gene expression by microarray

Increased expression (272):
PRR14 KRTAP13-1 LOC100128727 ANLN PTEN MEF2D FGF21 CDC14C ATP6AP1 NEK2 NPRL3 ATP6V1G3 IDO2 PPP3CA-DT CDC73 CASC11 LOC100505501 MPPED2 JAZF1-AS1 EXOC8 SPC25 LRP1 HJURP H4C5 PAIP1
TPGS2 FLG2 CRLF3 SLC25A46 P3H1 FKBP9 DHRS2 PBK UMODL1 LHCGR RASA2 OK/SW-CL.58 DNMT3L PRKAR1A RRP1B LOC101927359 BIRC5 MAP1A PCSK9 PURA MKI67 ATP1A1-AS1 ORC1 KIAA0087 ANKRD33B
WASH3P ATXN8OS PTTG3P PYY2 ARGLU1-DT XYLB CRISPLD1 DDX31 KIF20A OPRM1 MYH1 LOC93463 LINC00708 KRTAP3-1 TICRR SPAST GIPC3 SLC7A9 FRMD8 NIM1K KIF18B CDCA3 DEFB132 TACR3 RPRD2
SIRPB1 CAP2 LOC100287290 SELENOF PTRH2 M6PR GPC5 RIPPLY1 PAMR1 MRPL40 DTX3 NCAPG IL9 TTK TACC3 TCEAL2 PLK1 MAP4K1 NKX2-5 TMEM161A XCR1 TMEM170B COMMD9 HNF4A KIF24
NOP9 NLN FGF14-IT1 KIF14 DPH2 ESF1 PMS1 LINC01252 HMMR-AS1 UIMC1 DLEU7-AS1 TRPM3 SHCBP1 OR2B3 PXN CBLN4 COMP LOC646484 TMSB15A NLGN4Y NCAPH DZIP1L CACNB1 SAMMSON DKK4
CASP16P AGXT2 TZMP1 ANKLE1 PCDH8 MBIP CYP7A1 ATRN PROKR2 RRM2 CARHSP1 NYAP2 BIN2 FANCB GEMIN2 ANKRD1 IQGAP2 LINC00485 PPBP STMN3 IMPDH2 LOC100287387 ASNSD1 LRP1B RTKN2
ALX3 LONRF2 DEPDC1B CDK1 MPHOSPH6 DHRSX RPL35A CCNT2 FBLN5 DLST AASDHPPT TMED5 SMIM10 ZNF777 LOC654841 KCNJ2-AS1 CCNB1 KIF4A EIF3E TAMALIN SAP30L PTPRJ NUF2 BRINP3-DT GYPC
DHRS1 SPC24 SPATA42 RAB17 TCF7L1 SART1 EPHX4 CDC20 KIAA1661 TWIST1 S100A5 PIMREG KIF11 HSFX2 LOC101926960 OSTF1 SHBG CHRAC1 ZBTB7A ZNF785 PHAX TCF24 ZC3HAV1L TGDS TGFBRAP1
THAP8 ATP5ME PDPR DLGAP5 ENTHD1 LOC150051 ADCY6 ZNF383 ZNF681 ANKRD35 TCERG1L IYD BHMT HYOU1 LOC257152 B3GNT4 LOC285957 PGLYRP3 NHSL3 ZWINT PYCR3 ERCC6L PP12708 NUDT1 NPEPPS
DEFB125 LINC00635 LOC101927406 NEUROD1 NMU SERPINA10 DNM1P35 GPR19 SMOC1 LINC00923 BTBD18 LINC00645 IL33 LOC101927365 SNX1 PDGFRB ZNF682 FOXM1 PNPLA1 CNTN3 LOC554207 TP63 MAD2L1 PRO0471 MC5R
SWSAP1 GNRHR2 RABEP2 HAUS8 CAGE1 CDCA8 APOLD1 BUB1B TMEM51-AS1 ALG12 B4GALNT2 DMRT1 DUSP3 CAVIN4 ATP10A LOC101928211 S100PBP PRMT7 LOC102723927 CNNM1 RNASEH2B TPTEP1

Decreased expression (203):
ACOT13, ADCY1, ADGRG7, ALDH9A1, AMPD2, AMPH, ANKRD29, ARF4, ARHGAP21, ARHGEF34P, ATP6V0B, BIN3-IT1, BLVRA, BRDT, BTD, C3, CADM2-AS1, CALB2, CAMTA1, CCDC57, CCDC97, CDIPTOSP, CEP20, CHAC1, CHD7,
CHGB, CITED4, CNTN4, COA7, COMMD3, COXFA4L2, CPB2, CXCL6, CYP4X1, DCAKD, DDC-AS1, DDX53, DNASE2B, DPY19L1P1, DTNB, EIF2B3, EPYC, ERICH3, FAHD1, FAM20C, FAM221A, FBXO9, FLJ36840, FLJ38773, FMR1NB,
FNDC5, FOXA1, FRY-AS1, FXYD4, GALC, GCSAML, GNGT1, GPR21, GREP1, GTF3C3, GUCY1A2, H4C10P, HDHD5-AS1, HLTF, HSPB7, HYAL6P, IDO1, IFT38, IGSF9B, IL17RD, INO80B, KIF13A, KLF1, KLHDC7B, KLK10,
KRT14, LCN2, LEMD1, LINC00328, LINC01139, LIPE-AS1, LOC100506406, LOC100507194, LOC101927164, LOC101927516, LOC101927650, LOC101928012, LOC101928388, LOC101928847, LOC102723704, LOC221814, LOC400622, LOC440704, LOC574538, LOC79160, LPAR6, LRRC77P, LUM, LURAP1L, MAGEA11,
MAP3K7, MAPKAPK2, MGARP, MLX, MMP1, MMP10, MMP16, MTIF3, MYH16, NANOS3, NEGR1, NFATC3, NIBAN1, NOG, NOP53, NSG2, NT5C1B, NTAN1, NTSR2, NXPH2, NXT1, NYNRIN, OR10H2, OR10H3, PCDHA10,
PCDHB16, PEMT, PHLDA2, PHOX2A, PLXNB3, PMEPA1, PNMA8A, POTED, PPM1D, PRDM13, PRG3, PRPF6, PRSS50, PSCA, PSD, PTPRD-AS1, PURPL, RAB11FIP5, RASSF9, RBCK1, RIMKLA, RPAP3, RPGRIP1L, RPL13A, RPL6,
RPS20, S100P, SCAMP1-AS1, SCARB1, SCGB1D1, SENP5, SERPINA3, SERPINA5, SETD6, SH3PXD2A-AS1, SIRT6, SLAIN1, SLC17A6, SLC48A1, SLC6A9, SLC9A6, SLCO3A1, SMC3, SMNP, SMR3A, SNHG3, SNTB1, SOST, SPEF1, SRY,
ST7, SULT1E1, TACSTD2, TAF4B, TAOK3, TERF2, THBD, TIGD1, TMEM102, TMEM158, TOP2B, TRAF3, TRAPPC8, TRIM2, TRIM32, TRIM64EP, TSLIG1, TSLP, UBA7, UFSP1, UPP1, VPS54, WDR25, ZNF300P1, ZNF501,
ZNF621, ZSCAN22, ZSWIM5
